Bestatin (hydrochloride)_NCI-H460
Homo sapiens, Harmonizome dataset Tahoe Therapeutics Tahoe 100M Perturbation Atlas

Bestatin (hydrochloride) perturbation in NCI-H460 cell line (Tahoe Therapeutics)

Set type: drug perturbation
Association: gene-drug perturbation associations by differential expression of gene following drug perturbation
Measurement: gene expression by RNA-seq

Increased expression (100):
NAMPT FN1 CDH11 TXNRD1 ASPH HSP90AB1 GDA CANX CXCL8 MCL1 PSD3 TMX4 EPB41L3 SLC39A8 MYOF EFNA5 COL5A2 DYNC1H1 SPOCK1 SPTBN1 NPM1 KYNU PDLIM5 SLC2A3 LAMC1
INHBA NEK7 SOD2 CD109 GPRC5A SAMD4A CTSC HSPD1 SERPINB2 SLC7A2 FLNB ERRFI1 EZR SFTPA2 LDHA PABPC1 PTPN12 RAB3B GRAMD1B TRIO DOCK4 ITPRID2 CRIM1 APP APLP2
EEF2 FNDC3B STC2 PCBP2 HNRNPA1 RASSF8 AHNAK COL4A5 TPM3 SCD CYP1B1 NQO1 TNFAIP3 ENO1 PHLDA1 MSN PGK1 DNAJC5 NR4A1 IGFBP3 ABL2 RTN4 LSAMP SET CACNA2D3
EIF4B CDC42BPA PRKAA2 LAMB1 SH3KBP1 TNIP1 PTGR1 PYGL ITGB1 USP9X PDIA6 RPL3 PJA2 IFIT2 PKM MAML3 ZBTB41 BZW1 MAP1B ZEB2 TGFBR1 COL4A6 COL8A1 TNPO1 EIF3A

Decreased expression (100):
GAPDH, TPT1, TMSB10, VIM, RPLP1, RPS6, RPL37A, PTMA, RPL35A, RPS8, RPS24, RPL31, RPL26, RPS12, RPL9, RPL34, RPS29, RPS23, RPS19, RPL7A, RPL37, RPS27A, RPLP2, PDE4D, WSB1,
RPL38, PITPNC1, RPS25, RPL19, RPS3, RPL12, RPS21, RPL36A, HLA-B, RPL11, S100A10, RPS13, RPL36, RPL13A, VCL, RPL23, RPS16, ACTG1, NALF1, DHRSX, S100A6, HSP90B1, GNAS, MT2A, RPS17,
RPL28, RPL35, EIF1, STC1, RPS14, RPS10, ADARB2, RPS11, SMYD3, PRKN, RPL27, RPL32, RPL30, RPS20, FTL, RPS27, RPLP0, RABGEF1, RPL10A, RPS28, RPL17-C18orf32, RPS15, RPS5, RPL27A, NHS,
ANKHD1, EEF1B2, UQCRB, TAS2R14, RPL8, ADAMTS6, NT5C2, PCNX4, PRSS23, AP1S3, GNB1, ISG15, HMGB1, RACK1, NAP1L1, TOMM7, RBMS3, TBCA, VDAC1, NDRG1, WARS1, MRPL13, AGAP1, COX4I1, TUBB4B
